Genome-Wide Cancer-Specific Alternative Circrna GSE124453 1
Homo sapiens, Enrichr library RNAseq Automatic GEO Signatures Human

Study: GSE124453
Set type: genes differentially expressed between conditions of a GEO RNA-seq study

Up-regulated or higher (250):
ALDOC, ALOX5, NTNG2, EMILIN2, VCAN, NLRC5, FANCA, EBF1, FCGR1A, SLC1A4, SLC15A4, FSTL1, PGBD5, SLC17A9, TYMP, KCNMA1, H2AC16, NRP2, H2BC12, ERO1A, H3C14, PDLIM1, TNFRSF4, H3C13, MSR1,
NEFL, H2AC17, VAV1, MYO1G, DEF6, H2BC17, H2BC13, MYO1F, IGHG1, DERL3, CARMIL2, CORO1A, TRPM2, SLC15A3, TCAF2P1, H3C10, H3C15, CCNA2, CD14, H2AC13, COXFA4L2, RASAL3, AC013461.1, FXYD5, IGHV3-15,
MARCKS, HCK, FN1, LILRB4, LGI4, SIGLEC14, RUNX3, IGKV3-15, AEN, TPX2, H2AC14, GAL3ST4, BBC3, GPR55, SLC43A3, SEMA5B, H2AC12, PLK2, TPM1, SLA2, IGLV2-23, SLC1A3, ASCL5, NOL3, SIPA1L2,
RUNX1, GMIP, TCIRG1, TGFB1, FBXO41, PLXND1, TTYH2, PFKFB4, ACKR3, SPI1, SDC3, TAP1, CLEC2B, DEPP1, C3, RP1-34B20.21, ITGAM, CD4, APOLD1, LAIR1, TRBC1, ZAP70, OR2I1, IGKC, HAPLN3,
GNA15, SIT1, MTCL3, RAB7B, SDS, EOMES, ENO2, LSP1, CD3E, ADAM19, SLC16A3, AKNA, ABCA1, CD2, CCDC88A, SLC37A2, CD40, MS4A4A, CD180, IGHG3, AGAP2, UNC13D, GXYLT2, ABCG1, SLC37A1,
DUSP4, CD300A, BCL11B, RASA3, H1-5, LAMC1, C1QC, CYRIA, PIK3R5, PRDM1, PTGFRN, EGLN3, TMEM273, NNMT, SCARB1, UHRF1, IGKV3-20, H1-3, FKBP10, H3C11, STC2, LAPTM5, ZNF831, TYROBP, PSMB9,
SIGLEC8, TREM2, H4C13, CTSS, PTPN22, PSMB8, ITGA4, NCF2, OLFML2B, KIFC1, HK2, H2BC10, GRIK3, CD300LF, BHLHE41, PHLDA3, INHBB, NFAM1, PCSK6, HLA-B, FCHO1, EFNA3, H3C7, CSF2RB, LGALS9,
KIF21B, VIM, BTN3A2, COL5A3, CDCA7L, LILRB1, IGHV4-39, H2BC12L, LPCAT1, MKI67, H3C12, IKZF1, H2BC15, KCNJ5, IGLC1, COL4A1, LCP2, PYCARD, CD247, HLA-DMB, NIBAN1, NCAPH, H3C8, CXCR4, AXL,
TBX15, PCDHGB7, H3C2, PLXNC1, C1QB, IL2RB, NEURL1B, H2AX, ARHGAP30, JAKMIP1, ITGB2, SSPN, LAMA4, EHBP1L1, CIMAP1B, RTP4, FAM78A, MYO9B, H2AC11, SELPLG, HLA-DQA2, TMC8, C1QA, CDCA2, EZH2,
SASH3, LOXL2, ITGAD, LCK, VWF, RNASET2, SOWAHD, HLA-F, THEMIS2, FERMT3, H4C11, IGLC2, TRBC2, MTCL1, CCND1, CCDC88B, IGLL5, SPON2, TNFRSF1B, SCN4B, CXCR2P1, PMEPA1, ITGAL, HCLS1, APOC1

Down-regulated or lower (250):
MAP3K15, PAK6, KCNH6, MLXIPL, ISM2, G6PC1, PRLR, KCNJ10, SLC10A2, SLC4A4, HPD, AP000322.53, PLCXD3, CMTM4, S100A14, WNK4, HS6ST2, FOXI1, GP2, OVCH2, VTCN1, TDRD5, SH3GL2, MARK2P4, RP11-574F21.3,
PAH, UPP2, TRPM6, ATP12A, GABARAPL1, CLDN16, CYP8B1, OGDHL, SLC34A1, AGXT, XPNPEP2, DMRT2, MT-ND4L, GPD1, SLC39A4, RHCG, DIO1, ESRP1, HECW1, HMGCS2, FCAMR, PALM3, RAB25, NINL, AZGP1P1,
GPT2, AFM, PAQR7, PTGER3, TACSTD2, AC005943.2, FREM1, TMEM52B, ALDOB, SLIT2, SOST, ARMH4, SLC47A2, KCNJ1, CYP27B1, FXYD4, NPY, SLC12A1, GRHL2, SLC9A3, ACY1, EGF, SFRP1, SLC60A1, PLA2G4F,
SMIM24, RASSF10, ADAMTS19, CH507-152C13.3, MT1G, PTGDS, SVOPL, AQP2, LRRC43, UGT1A9, CHRNA4, GRB14, LDHD, MT-CO3, FIGNL2, TFAP2B, ASB15, AZGP1, ALDH6A1, ERBB4, SLC7A8, SLC4A9, GPAT3, CDH16, SPTBN2,
NAPSA, CDH9, CLCNKB, ABAT, HOGA1, MYO7B, PC, IGSF11, SLC22A12, PROM2, NPHS1, SLC22A6, NPHS2, TRIM50, PIPOX, APOM, BSND, CDHR2, SERPINA5, FAM220CP, GPC3, SLC4A1, TRIM71, RAP1GAP, FABP1,
SLC5A11, DPEP1, TUBAL3, SLC7A13, CLDN19, FUT6, DUSP9, PLG, SUSD2, UMOD, SLC36A2, CTD-2515H24.1, NOS1, SACK1F, F11, CLSTN2, SLC6A19, CYP2B6, CH507-396I9.3, SLC5A12, SIM1, AC009014.3, CRB2, SLC22A7, PLA2R1,
UGT1A4, HAO2, CWH43, ATP6V0D2, SLC26A4, ATP6V1B1, PRSS22, ENTPD5, GLDC, UGT1A5, SCN7A, NR0B2, ATP6V0A4, OVOL1, SALL3, TMEM213, CYP4A11, PTPRQ, RGN, C1orf116, PRRG2, TMEM174, SLC5A2, CNTN3, SLC35F3,
PRR15, SLC22A13, HEPACAM2, NTNG1, CACNA1E, EMX1, CYP24A1, BDH1, CRYAA, GPX3, MT1F, ALDH1A2, COLEC11, RHBG, FBN3, B4GALNT3, KCTD8, LHX1, CA8, TFCP2L1, PROZ, RALYL, TMPRSS2, CGNL1, ALB,
SLC13A2, SLC26A7, C7, NRK, CLCNKA, SERPINA4, AGMAT, PRR35, SLC22A8, PCK1, SCNN1B, BMP7, ATP6V1C2, GGT6, SCNN1A, ABHD14A-ACY1, FBP1, RP11-690G19.4, SLC13A3, FAM151A, AQP6, GCGR, FGF9, SORCS1, KRT7,
AC087762.1, RPS24P17, EPCAM, TJP3, SLC13A1, DAO, INSRR, ACSF2, CGN, PTPRO, ESRRG, TMEM72, SLC22A24, SGK2, SLC12A3, ILDR2, SCNN1G, CASR, MFAP4, KNG1, DDN, DDC, MT1H, IYD, CLDN8
